FICD
Homo sapiens, Harmonizome dataset CM4AI KOLF21J CRISPRi Gene Perturbation Atlas

FIC domain containing.  (NCBI Entrez Gene Database, 11153)

Set type: gene perturbation
Association: gene-gene perturbation associations by differential expression of gene A following perturbation of gene B
Measurement: gene expression by RNA-seq

Increased expression (253):
C19orf38 DCAF4L1 CDKN2A MST1R PF4V1 COL9A2 EIF3CL APLN FCGBP OR51L1 ACSBG2 FGD2 KREMEN2 ZFP14 HSPA12B ITGA10 ILDR2 MMP19 ELFN2 HYPK TNN GOLGA8K H3C13 ZNF837 MAL2
LY6L KCNS1 IL11RA RUMY1 C16orf86 ZNF415 NTMT2 PTGR3 PI16 XCL1 GJB1 CPT1A PCDHB4 OR2A42 ADGRE1 SLC4A9 NXPH3 BTN1A1 OR52A5 MBLAC1 PLEK2 PROB1 SSTR4 ASPA SLC10A6
MYO16 SULT6B1 CPLX4 HLA-DPA1 NMUR1 SPON1 EVPL HES2 GAD2 IDUA LGR5 ARHGEF15 CC2D2B RFPL2 GADL1 PTGER2 TRIM42 ARRDC5 FAM229A MROH6 ACVRL1 DPPA3 NWD1 LOC122394732 ALDOB
AVPR1A CAPN9 MGAT4D C1QTNF9B IFIT1B ADRB1 MIOX TTR GC LY6K H2BC1 ANKRD40CL LOC124900192 FAM90A12 SPEGNB RPS21-DT IFT70A SMIM45 H4C14 CFAP107 CCDC190 TAFA3 CABCOCO1 MAGIX GATA1
GATA3 DAO TNFRSF18 PCDHA7 ELAVL4 CYP26C1 P2RY6 OVGP1 PIGR TPBGL GJA5 ENPP6 MEOX2 ZIC4 PRDM7 HSH2D NDP LTF DLK1 PXDC1 ZAR1L STARD6 ARHGEF33 BHLHA9 CACNA1S
CSRP3 SMKR1 CCDC184 MUC13 ALOXE3 LYL1 VWA7 DNTT TEKT5 ZC3H11D APOBEC2 TH RBM24 COX6C SLC52A1 CALHM1 SLC13A2 OR56A3 DPRX CXCR6 HSPA1L HOGA1 VPS25 TMEM68 ADAM8
ADAM2 HPD LRRC3 PDCD1LG2 PLA2G2A PCDHAC2 MEIS1 ADCY4 TM4SF19 FAM151A FBXO15 NPM2 OR52N4 EIF4E1B RAD9B GPR150 ERVV-2 NAT2 GPR68 PENK DND1 GNMT RGS4 MOG LSAMP
NKX6-1 CLUL1 TYR FAIM2 NLRP14 BRDT CAMK1G MFNG ZNF296 PIK3R6 CD86 ASAH2 GCM1 APOL6 VCAM1 MAN2B2 SUN5 PRR15L PTPN7 SLX1A MKKS FAM81B TPH1 GK MEIG1
WFDC13 CD22 MMRN1 ISLR2 IRX1 LPA ANXA9 TMIGD2 FZD1 C17orf107 TP53INP2 ZNF471 EBF2 IL17REL CTF1 TMEM132B RSAD2 MAGEB17 ARHGAP20 IL12A BOLL FRS3 HSPB2 DCAF12L2 CHRNA3
DCLK3 TAMALIN METTL26 QTGAL SOCS1 ABRACL ETFBKMT KCNIP2 GEM NR1D1 ME2 RAPH1 GATD3 THBS2 RPS19 ACBD5 CEPT1 PCNP OTUD5 SEMA4A FA2H EDIL3 SDC2 CHMP3 NOL4
GPR156 NIPAL1 FBXL5

Decreased expression (94):
HMSD, ZBTB47, KANK3, MAPK12, TBX19, TMSB15C, ZNRF2, GRIK3, ECEL1, ZNF888, APP-DT, NME2, C2orf80, MOGAT1, GOLIM4, SPAG6, VEGFC, TMEM221, MUC6, RAB9B, ADGRE5, CHCT1, NSD3, ATRN, GPR34,
TEP1, MYO18B, BEST2, TOPBP1, SPDYE17, AIFM1, CXCL17, CIDEB, TNFSF13B, LOC390937, TCP11L2, EFEMP1, SOWAHC, SCT, SV2B, GP6, PDCD4, CUEDC1, GTF2F2, CBX7, ZMYND19, KAZN, ARMCX5, TRAF3IP3, CCP110,
ADIPOR1, ADGRL2, IGSF9, VSTM1, DDX60, CNTD1, ZNHIT2, BCDIN3D, NSL1, ZNF653, UQCC4, SLC26A6, ZHX1, EYA3, EFNA3, SFXN5, RPUSD1, DHX38, HSPG2, ATP8A2, NNT, ACOT6, CCNE1, REEP6, S100A6,
SNAP91, PNPLA8, ITGA9, ART5, BCAR3, FLNB, MRPL37, NEDD1, ATG7, GALK2, SLC27A3, HSPA4L, GFOD1, DNAAF11, SMOX, DCTN3, ACAD8, SRP72, XPO5
